Organism: Homo sapiens
Source: Enrichr library RNAseq Automatic GEO Signatures Human
Set type: genes differentially expressed between conditions of a GEO RNA-seq study

Up-regulated or higher (250):
AC007192.4, AC009022.1, AC011330.5, AC013268.3, AC024937.6, AC027682.1, AC068134.10, AC087762.1, AC092835.2, AC127070.1, AC241377.1, ACSM2B, ACTG1P9, ADGRV1, AGAP12P, AHNAK, AHNAK2, AKAP13, AL031664.1, AL135787.1, AL365181.1, AL513122.1, ANKRD19P, AP000275.65, AP003419.11,
ARPC4-TTLL3, ASGR1, ATCAY, B3GAT2, BANP, BDP1, BIRC6, BLOC1S5-TXNDC5, BMPR2, BMS1P3, BTBD8, BUB1B-PAK6, C4BPB, CAMSAP2, CASP8, CCDC102B, CD68, CMBL, CPS1, CSNK2A3, CTA-246H3.11, CTD-2192J16.17, CTD-2207O23.12, CTD-2369P2.12, CTD-3105H18.14,
CTD-3138B18.4, CYP4F35P, DDX6, DGKH, DNAJB3P, DOC2A, DYNC1H1, EEF2K, EIF1AXP1, ELMO2, ENG, ENTPD7, EPG5, ESR2, EXPH5, FABP5P7, FAM20A, FAT1, FAT2, FBXO10, FMC1-LUC7L2, FOSB, FPGT-TNNI3K, FRMD5, FUCA1,
GK5, GLIPR1, GPER1, GPR135, GPR155, GPRC5A, GPT, GRID2IP, GSTT2B, H2AC19, HAUS8, HELB, HELZ, HERC1, HERC2, HLA-DPA1, HSD17B1P1, HTN3, HUWE1, IFITM10, IL17RC, INO80B, INSIG1, IRGQ, KCNJ14,
KDM4C, KIAA1328, KLHL6, KLRG1, KMT2A, KMT2D, LILRB5, LINC01347, LLFOS-48D6.2, LNPEP, LOXL4, LPP, LRP1, LRRC37A2, LRRC37B, MACF1, MDN1, MGA, MKI67, MKLN1, MT-CO2, MT-ND4, MT-ND4L, MT-ND5, MTFP1,
MTR, MTRNR2L1, MTRNR2L12, MTRNR2L8, MUC16, MUC4, MX1, MYCBP2, NBPF10, NBPF14, NBPF19, NBPF20, NEDD8-MDP1, NF1, NFAT5, NFIA, NICN1, NOMO3, NOP9, NPIPB11, NPIPB3, NPIPB4, NPIPB6, NR1I3, NUDT11,
OLA1P3, PCLO, PCNX2, PHIP, PLCE1, POLR2J2, POMK, POU2F1, PPIAP29, PRKDC, PRR5-ARHGAP8, PRRC2C, PYROXD2, RAB37, RAB41, RASSF4, RBMS2, RHOQ, RIF1, RLIM, RNF103-CHMP3, RNF111, RNF213, RP11-108O10.8, RP11-111H13.1,
RP11-1212A22.4, RP11-123K3.4, RP11-1280N14.3, RP11-134F2.8, RP11-15K19.2, RP11-206L10.8, RP11-281O15.7, RP11-293I14.2, RP11-34P13.15, RP11-385D13.1, RP11-45M22.4, RP11-474G23.1, RP11-552F3.12, RP11-561C5.4, RP11-599J14.2, RP11-651P23.4, RP11-697E2.6, RP11-749H20.3, RP11-849H4.2, RP11-96O20.4, RP5-1022E24.6, RPL4P5, RPS11P6, RPS20P33, RRN3P1,
RXRB, SACS, SCART1, SCX, SELENOP, SENP3-EIF4A1, SFT2D2, SLC22A25, SLC35E3, SMG1, SMIM11B, SNRPN, SNX18P3, SPDYE2, SRGAP1, SRGAP2D, STARD8, SUGT1P3, SYNC, SYNE2, TANK, TGIF2-RAB5IF, TLCD4-RWDD3, TMX4, TNFRSF25,
TNR, TREX2, TTLL3, TULP4, UBE2F, UBR4, UGT1A3, UNC13D, URAHP, VILL, VPS13C, VPS13D, VWA7, XXBAC-BPG246D15.9, ZC3H12C, ZNF106, ZNF26, ZNF326, ZNF394, ZNF462, ZNF580, ZNF597, ZNF721, ZNF746, ZNF816-ZNF321P

Down-regulated or lower (250):
CORO7, ANKAR, GSTT2, RGMB, SHLD2P3, TMEM68, CYP4F11, FAM231D, RPSAP19, SH3GL3, FAM117A, DTX2P1, FOXO3B, LLNLF-173C4.1, SLC2A3P1, TMEM131L, RAD23A, UBE2F-SCLY, CIMAP1B, HOXA7, TCF23, SLFN11, HSPE1-MOB4, RP11-1113L8.6, RP11-500M8.7,
ATP6V0A2, UQCC2, MARCKSL1, BCL2L2-PABPN1, TAF4B, ZNF658, ZNF890P, INTS15, PROS1, BORCS7-ASMT, MFSD2B, GS1-184P14.2, CDKN2C, RIPOR1, WASHC1, BARX2, CASP7, AL022067.1, KRT78, AGAP10P, GPR83, SLC9A8, FAM174A, XKR8, FAM86B1,
CMIP, RUFY2, ENDOG, H2BC19P, LA16C-306E5.2, TBC1D31, TGFBRAP1, LOC102724594, RHOBTB1, RP11-717K11.2, DNAJC24, CHIC2, FAM86C1P, MRPS31P5, LACTB2, SPECC1L-ADORA2A, RBM24, RP11-572P18.1, AL513523.1, RNF126, CAMK2N2, RPL7P9, RP1-34B20.21, DNAAF8, RP4-756H11.5,
CXCL16, CH17-64J14.4, TMEM79, INO80B-WBP1, POC1B-GALNT4, ARHGAP17, KEL, C17orf75, RP11-577H5.5, UBE2Q2P1, VLDLR, SRA1, PPP1R13B, HDDC3, EPC1, COX7A2L, CKS2, LIX1L, PAX5, TOB1, MUS81, ADHFE1, COX7B, COL9A3, SEC11C,
DOCK11, ADA, RP11-5A19.5, WASHC3, RP11-404P21.8, LYSMD4, MINDY3, UGT1A5, JSRP1, AC010970.2, HSCB, TIMP4, RNPS1, EFNA3, RIPK2, FXYD3, RP11-864I4.1, RAVER1, EEIG1, WNT6, CRTC2, KBTBD6, OR2A9P, UBLCP1, AC073415.2,
PRAF2, SF3A2, MAPK3, UGT1A10, HLCS, MAPK10, EVI2B, RP11-298A10.2, C16orf86, SPDYE2B, SIM2, MAP1LC3B2, UBE2SP2, GTF2IP1, FANCF, REEP4, RP11-20O24.4, SLITRK6, ZNF324, AMACR, RPL17-C18orf32, C2CD4D, ZYX, LUC7L2, RP11-305M3.2,
RPS2P55, SPDYE10, HOXC5, AKIRIN1, UPK2, CTB-63M22.1, TMEM14B, GLI2, H3P6, RP11-574F21.3, LDAF1, NUP35, RP11-544M22.13, CH17-260O16.1, NDUFAF7, HCG4P5, STRCP1, CENPA, QPRT, CTAGE4, CALB1, HNRNPA1L3, AC006011.4, CARMIL2, RP11-490H24.5,
CH507-9B2.1, COL18A1, BRF1, SLIRP, TXNIP, RP4-539M6.19, ZNF776, RWDD2B, ARMC7, H4C14, EIF3CL, CCDC152, TENT4A, SLC2A12, NOX5, ZKSCAN8P1, RPS15A, CEBPD, IL12RB1, MRPL13, ZNF483, CIDEB, AL450992.6, ZNF709, RFK,
PSMC1P1, FAM174B, NINJ1, RP1-130H16.18, SLC34A3, MYPOP, RP11-1070B7.1, SOCS3, GLTPD2, CCDC28B, PLEKHA2, RP11-402P6.12, RP11-545J16.1, AL513523.2, RP11-456P18.2, RPS7P11, ARNT, HAUS7, AC109631.1, HPF1, FABP5, MCEE, SOX13, HS3ST3A1, LRMDA,
RP11-571M6.15, RP11-613M10.8, UTP11, RPL34, RP11-512M8.5, AC129492.1, RAB43P1, BFSP1, PRCC, SLC27A1, ETV2, BNIP3, RGS20, SMIM11, GTF2F2, CTD-3074O7.11, ZNRF1, INO80E, SMOX, CTD-2192J16.22, PHF7, KIF5C, SOX2, H2AC18, CH507-9B2.4

Gene list: Trichophyton Rubrum Co-Cultured Terbinafine GSE135095 1
Study: GSE135095
